Organism: Homo sapiens
Source: Harmonizome dataset Tahoe Therapeutics Tahoe 100M Perturbation Atlas
Set type: drug perturbation
Association: gene-drug perturbation associations by differential expression of gene following drug perturbation
Measurement: gene expression by RNA-seq

Increased expression (100):
ACTG1, LAMB3, MT2A, RPL7A, P4HA1, ELL2, NAP1L1, RPS3, RPS8, PTMA, PRKRIP1, FLNB, ZNF292, GOLGA4, KDM3A, RPS12, TPD52, UBA6, PPP2R2A, FMNL2, USP3, HSPA5, IGF2BP2, MXI1, NCKAP1,
PNISR, STC1, RPL37A, TPT1, RNF24, DSCAM, ITGB1, RLF, MTDH, ERO1A, RPS19, TTR, PRELID2, PGK1, H1-4, BNIP3L, ARFGEF3, ARL5B, YEATS2, RPS27A, ERC2, EGLN1, HSP90B1, BBX, KMT2C,
RNMT, SFXN1, MAP2K1, RNF145, RACK1, RBFOX2, FTL, FEZ2, OGA, ENO1, CRIM1, TRIO, BHLHE40, LRRC8C, C1orf52, B2M, SETD5, CTTN, RB1CC1, P4HB, RPL8, GAPDH, MARCHF6, POLR2A, EIF3E,
EEF1A1, RPL6, RO60, RPL7, BRWD3, FOXO3, UBR5, ADAM17, MACF1, SBF2, PHIP, RPL18, WSB1, TMEM123, NEMF, GOLM1, PABPC1, TMF1, RPL32, SERPINE1, PUM2, XPO1, ZNF106, ZNF706, SF3B2

Decreased expression (100):
SEMA3A, NAV3, ABL2, ZNF438, FRMD6, EGR1, ZEB1, IARS1, POTEF, PHLDA1, EXT1, ANKRD17, ASAP1, AGO2, INTS6, JMJD1C, NABP1, RAB7A, HMGA1, SGMS2, ERBIN, LOC112694756, SETX, SPRY4, PKM,
MAPKAP1, SP100, SFPQ, TXNRD1, PRRC2B, XRCC5, TRIP12, HNRNPA2B1, GDI2, GPATCH2L, RIGI, WNT2B, ARIH1, ARHGAP22, EIF3H, RCOR1, SMURF2, LDHA, HDAC9, EFNB2, PTPN1, ZNF121, ASH1L, RPL35A, SLC4A7,
GFPT2, BNC2, FUBP3, SLC38A2, ZSWIM6, RBM25, PLSCR1, KRR1, LOC102724023, ABL1, TMSB10, SPRED2, GATAD2A, EFL1, TUBB4B, MORF4L2, HNRNPD, SLC20A2, GNB1, SIPA1L1, EIF4G3, SRCAP, NFAT5, SRSF3, TCF12,
DGKH, ATAD2, HNRNPC, SPIDR, EEF1G, EIF4G2, PCNX4, PRIM2, RNF169, SRRM2, BPTF, SHC1, MYC, DLC1, UBAP2, UGGT2, BLZF1, PUM1, EPC2, LARP4B, BRIP1, MCL1, DIAPH3, TRIB1, ZBTB38

Gene list: Fostamatinib (disodium hexahydrate)_RKO
Fostamatinib (disodium hexahydrate) perturbation in RKO cell line (Tahoe Therapeutics)
